Experiment: linc1347 experiment 78
Species: Mus musculus
Database: LncRNA2Target, expression changes after lncRNA knockdown or overexpression

Genes that go up (281):
1700088E04Rik, 2200002D01Rik, 2310015A10Rik, 4732419C18Rik, 4930523C07Rik, 4930562F07Rik, 6230424C14Rik, Acot2, Adcy7, Adh1, AI661453, Aif1, Aldh3b2, Ankle2, Ankrd33b, Anxa9, Apbb1ip, Aph1b, Arhgap21, Arhgef19, Ascl2, Avpr1a, B630019K06Rik, Bace1, Bex1,
Bex3, Bhmt, Bltp3a, Bmp8b, C1qtnf6, C2cd2l, Caly, Capn6, Caskin2, Cbfa2t3, Cbln1, Cbx8, Ccdc184, Cd82, Cda, Cdc42ep1, Cdkn1c, Cdsn, Cebpa, Cfap184, Cfap91, Chst5, Cidea, Cited1, Clcn5,
Cln6, Cnn2, Crispld2, Csrp1, Cul7, Cxcr6, Cyfip1, D3Ertd751e, Dab2ip, Dkk1, Dmrt1, Dnaaf1, Dnajb3, Dok4, Dpf3, Dppa1, Drd4, Dsc2, Dusp9, E030011O05Rik, Echdc3, Edil3, Eeig1, Efhd2, Efnb3,
Elf5, Entpd7, Epb41l1, Eps8l2, Esrp2, Esx1, Extl1, Eya4, Fads2, Fam13a, Farp2, Fat4, Fbp2, Fbxl12, Fbxo21, Fbxw8, Fgfr2, Fhip1a, Fhip2a, Foxf2, Foxp2, Frey1, Frk, Frmpd1, Gata1,
Gata3, Gcnt1, Gfpt1, Gm3830, Gm9, Gm9732, Gm9927, Gpat3, Gpr146, Hand1, Has2, Hcfc2, Hgsnat, Hip1, Hoxb3, Hoxd8, Hs3st3b1, Hs6st1, Hsdl1, Igfbp5, Il17re, Inpp5a, Iqsec1, Irx4, Ism1,
Itga1, Itgbl1, Itih5, Itpr2, Jund, Kank1, Kank4, Katnal2, Kctd15, Kif3b, Klhl11, Klra15, Kremen1, Krt18, Krt7, Krt8, Ksr1, Lasp1, Lcp1, Ldhal6b, Limd1, Lrrc75a, Lrrn4, Lsp1, Macroh2a1,
Macroh2a3, Mafb, Magea9, Mapkapk2, Mbnl3, Mecom, Mgat4b, Mid2, Mkln1, Mmgt2, Mmp23, Mob3b, Morc4, Mpped2, Mprip, Msx2, Mt2, Myh10, Myo5b, Nacad, Nat8l, Nav3, Nck2, Ncmap, Nedd9,
Ngf, Npepl1, Npnt, Nppa, Nr2f6, Nrk, Nuak1, Nudt4, Or2d4, Otud1, P2rx4, Pard6b, Parm1, Pax9, Pcgf3, Pcgf5, Pdgfd, Pdlim7, Pelo, Pign, Pitx1, Plac1, Plekhh1, Ppl, Prkg1,
Prmt2ip, Prss8, Prtg, Pth1r, Qng1, Rab14, Rab20, Ralgds, Rap2c, Rbms1, Rbp1, Reep3, Rhou, Rhox5, Rnf19b, Ropn1l, Rreb1, Saa3, Samd5, Satb2, Sbsn, Sdr42e1, Sdsl, Selp, Sema4c,
Sfmbt2, Sh3tc2, Shtn1, Slamf9, Slc2a12, Slc9a6, Smpd1, Snx21, Sowahb, Sox21, Sox9, Spag9, Spic, Spsb2, Spsb4, Sri, Ssbp3, St3gal5, Suco, Suox, Sycp1-ps1, Syne3, Tab2, Tacstd2, Taf7l,
Tbc1d8b, Tceal9, Tektip1, Tet3, Thsd4, Tinagl1, Tmem91, Tmprss2, Tmprss4, Tnnt3, Tsc22d3, Ube2h, Ubr2, Ubr3, Unc5b, Ust, Vamp8, Vav3, Vdr, Vezf1, Vnn1, Wdr72, Wnk2, Wwc1, Zbtb10,
Zc3hav1l, Zfp324, Zfp783, Zfp800, Zfpm1, Zxdb

Genes that go down (123):
2310043M15Rik 2610318N02Rik Adam23 AI467606 Apoa2 Apoe Arl4a Bdh2 Bid Calca Capsl Ccdc106 Cdc26 Cdk6 Chrna9 Chst10 Clasp2 Clstn3 Cobl Cradd Csad Ctbp2 Cth Ctsc Dab1
Dctpp1 Dennd2c Dhodh Dlgap3 Dpy30 Dus3l Ecsit Enah Enoph1 Enox1 Eras Esco2 Exosc5 Fam169a Fbxo7 Foxd3 Gemin2 Glul Gpd1l Gpd2 Gtsf1l Hal Helb Hhex Hnf1a
Hopx Hsph1 Itgae Itgb7 Kdm5c Krt17 Lefty1 Lhpp Ltbp4 Macrod2 Mcm10 Mfng Mid1ip1 Morc1 Mrpl11 Mrps5 Msantd3 Mtfp1 Nfu1 Nit2 Nop56 Nr0b1 Nr1d2 Nrgn Osgepl1
Pcna Pcolce2 Phc1 Platr10 Platr26 Pmel Pnma2 Poglut2 Pou5f1 Ptbp2 Pusl1 Rbp7 Rnf138 Rwdd2a Sap30 Scnm1 Sema4a Septin1 Serpina3m Sh3gl2 Slc5a11 Slc7a3 Slc7a7 Spn Syk
Tada2a Tcf15 Tcl1 Tdh Tekt1 Tet2 Thumpd3 Tigar Trh Trmt5 Tspan5 Uchl1 Usp28 Vegfc Vps26a Wasf1 Zbtb8a Zfp296 Zfp57 Zic3 Zmat5 Znf41-ps Zscan10
